WZ811
Homo sapiens, Harmonizome dataset DeepCoverMOA Drug Mechanisms of Action

Link: https://pubchem.ncbi.nlm.nih.gov/compound/11565518
Set type: drug perturbation
Association: gene-small molecule associations by differential expression of gene following small molecule perturbation
Measurement: protein expression by mass spectrometry

High expression (99):
- TNFSF9 (TNF superfamily member 9)
- HBA1 (hemoglobin subunit alpha 1)
- XIRP1 (xin actin binding repeat containing 1)
- CABLES1 (Cdk5 and Abl enzyme substrate 1)
- ALDH1A1 (aldehyde dehydrogenase 1 family member A1)
- ALG12 (ALG12 alpha-1,6-mannosyltransferase)
- CHRD (chordin)
- AKR1C3 (aldo-keto reductase family 1 member C3)
- COX10 (cytochrome c oxidase assembly factor heme A:farnesyltransferase COX10)
- ZNF276 (zinc finger protein 276)
- AGAP1 (ArfGAP with GTPase domain, ankyrin repeat and PH domain 1)
- NEB (nebulin)
- ZNF670 (zinc finger protein 670)
- XIRP2 (xin actin binding repeat containing 2)
- ZDHHC2 (zDHHC palmitoyltransferase 2)
- TTC38 (tetratricopeptide repeat domain 38)
- NDFIP2 (Nedd4 family interacting protein 2)
- SELENOK (selenoprotein K)
- HINFP (histone H4 transcription factor)
- OTC (ornithine transcarbamylase)
- ASAP3 (ArfGAP with SH3 domain, ankyrin repeat and PH domain 3)
- PTPRB (protein tyrosine phosphatase receptor type B)
- PLEC (plectin)
- GRAMD2B (GRAM domain containing 2B)
- LIMCH1 (LIM and calponin homology domains 1)
- SSNA1 (SS nuclear autoantigen 1)
- KMT2E (lysine methyltransferase 2E (inactive))
- AKNA (AT-hook transcription factor)
- USP27X (ubiquitin specific peptidase 27 X-linked)
- MRPL20 (mitochondrial ribosomal protein L20)
- ZIC5 (Zic family zinc finger 5)
- COMMD9 (COMM domain containing 9)
- MAP2 (microtubule associated protein 2)
- ZBTB14 (zinc finger and BTB domain containing 14)
- KIF27 (kinesin family member 27)
- CIB1 (calcium and integrin binding 1)
- MERTK (MER proto-oncogene, tyrosine kinase)
- ATMIN (ATM interactor)
- PRSS12 (serine protease 12)
- SNAP91 (synaptosome associated protein 91)
- HSPG2 (heparan sulfate proteoglycan 2)
- MBNL2 (muscleblind like splicing regulator 2)
- MYBL1 (MYB proto-oncogene like 1)
- DRC4 (dynein regulatory complex subunit 4)
- SYTL2 (synaptotagmin like 2)
- IFT43 (intraflagellar transport 43)
- MPV17L2 (MPV17 mitochondrial inner membrane protein like 2)
- FBXW2 (F-box and WD repeat domain containing 2)
- KLHL5 (kelch like family member 5)
- WDFY2 (WD repeat and FYVE domain containing 2)
- NFYB (nuclear transcription factor Y subunit beta)
- CGNL1 (cingulin like 1)
- MATR3 (matrin 3)
- SDHC (succinate dehydrogenase complex subunit C)
- GINS2 (GINS complex subunit 2)
- WWC3 (WWC family member 3)
- ATF1 (activating transcription factor 1)
- CALB2 (calbindin 2)
- GSTT2 (glutathione S-transferase theta 2 (gene/pseudogene))
- IFIH1 (interferon induced with helicase C domain 1)
- MYORG (myogenesis regulating glycosidase)
- VMA21 (vacuolar ATPase assembly factor VMA21)
- STK25 (serine/threonine kinase 25)
- SLC1A1 (solute carrier family 1 member 1)
- ZC3HAV1 (zinc finger CCCH-type containing, antiviral 1)
- MARCKSL1 (MARCKS like 1)
- GATC (glutamyl-tRNA amidotransferase subunit C)
- ADSS1 (adenylosuccinate synthase 1)
- CLASP2 (cytoplasmic linker associated protein 2)
- MAP3K1 (mitogen-activated protein kinase kinase kinase 1)
- FOXO1 (forkhead box O1)
- CLK4 (CDC like kinase 4)
- CCDC170 (coiled-coil domain containing 170)
- MFSD6 (major facilitator superfamily domain containing 6)
- CCHCR1 (coiled-coil alpha-helical rod protein 1)
- PRKD1 (protein kinase D1)
- NLRC3 (NLR family CARD domain containing 3)
- PLEKHA7 (pleckstrin homology domain containing A7)
- NCOR1 (nuclear receptor corepressor 1)
- SHANK2 (SH3 and multiple ankyrin repeat domains 2)
- RAB26 (RAB26, member RAS oncogene family)
- SCAND1 (SCAN domain containing 1)
- TSPAN9 (tetraspanin 9)
- TMOD2 (tropomodulin 2)
- FGFRL1 (fibroblast growth factor receptor like 1)
- ZNF564 (zinc finger protein 564)
- RPL26 (ribosomal protein L26)
- DGCR2 (DiGeorge syndrome critical region gene 2)
- ABCB1 (ATP binding cassette subfamily B member 1)
- MARCKS (myristoylated alanine rich protein kinase C substrate)
- ARHGEF4 (Rho guanine nucleotide exchange factor 4)
- TIMM8A (translocase of inner mitochondrial membrane 8A)
- DBI (diazepam binding inhibitor, acyl-CoA binding protein)
- JUN (Jun proto-oncogene, AP-1 transcription factor subunit)
- PPFIBP1 (PPFIB scaffold protein 1)
- GPSM2 (G protein signaling modulator 2)
- CPAP (centrosome assembly and centriole elongation protein)
- ANTXR2 (ANTXR cell adhesion molecule 2)
- AURKAIP1 (aurora kinase A interacting protein 1)

Low expression (100):
- DIPK1B (divergent protein kinase domain 1B)
- PPP1R2B (PPP1R2 family member B)
- ZNF445 (zinc finger protein 445)
- HNRNPU (heterogeneous nuclear ribonucleoprotein U)
- NAGS (N-acetylglutamate synthase)
- MT-ND5 (mitochondrially encoded NADH dehydrogenase 5)
- HMBOX1 (homeobox containing 1)
- DOCK3 (dedicator of cytokinesis 3)
- FN3K (fructosamine 3 kinase)
- SH3BP2 (SH3 domain binding protein 2)
- PTMA (prothymosin alpha)
- WDR90 (WD repeat domain 90)
- PIP (prolactin induced protein)
- METTL22 (methyltransferase 22, Kin17 lysine)
- LSM1 (LSM1 homolog, mRNA degradation associated)
- FLNB (filamin B)
- CCDC158 (coiled-coil domain containing 158)
- H2AC18 (H2A clustered histone 18)
- PTMS (parathymosin)
- EPDR1 (ependymin related 1)
- ACTMAP (actin maturation protease)
- BAG3 (BAG cochaperone 3)
- PPP1R2 (protein phosphatase 1 regulatory inhibitor subunit 2)
- RPL19 (ribosomal protein L19)
- CD2BP2 (CD2 cytoplasmic tail binding protein 2)
- TSPAN3 (tetraspanin 3)
- MKS1 (MKS transition zone complex subunit 1)
- ZBTB45 (zinc finger and BTB domain containing 45)
- UNC13D (unc-13 homolog D)
- ETV5 (ETS variant transcription factor 5)
- TIGD1 (tigger transposable element derived 1)
- BORA (BORA aurora kinase A activator)
- MSH5 (mutS homolog 5)
- TTLL4 (tubulin tyrosine ligase like 4)
- GNAZ (G protein subunit alpha z)
- FKBP1A (FKBP prolyl isomerase 1A)
- B3GNT3 (UDP-GlcNAc:betaGal beta-1,3-N-acetylglucosaminyltransferase 3)
- CHCHD4 (coiled-coil-helix-coiled-coil-helix domain containing 4)
- RNF126 (ring finger protein 126)
- HSPBAP1 (HSPB1 associated protein 1)
- STMN2 (stathmin 2)
- ASB13 (ankyrin repeat and SOCS box containing 13)
- RNASET2 (ribonuclease T2)
- PTK6 (protein tyrosine kinase 6)
- SAXO6 (stabilizer of axonemal microtubules 6)
- FADS1 (fatty acid desaturase 1)
- TBC1D32 (TBC1 domain family member 32)
- COA6 (cytochrome c oxidase assembly factor 6)
- SGSH (N-sulfoglucosamine sulfohydrolase)
- ZNF354B (zinc finger protein 354B)
- IFNAR1 (interferon alpha and beta receptor subunit 1)
- SNRPF (small nuclear ribonucleoprotein polypeptide F)
- RUNX3 (RUNX family transcription factor 3)
- SET (SET nuclear proto-oncogene)
- PPIE (peptidylprolyl isomerase E)
- AREL1 (apoptosis resistant E3 ubiquitin protein ligase 1)
- TMEM14C (transmembrane protein 14C)
- FGFR2 (fibroblast growth factor receptor 2)
- SUMF2 (sulfatase modifying factor 2)
- FBRSL1 (fibrosin like 1)
- IRX4 (iroquois homeobox 4)
- ARL4C (ARF like GTPase 4C)
- TCP11L1 (t-complex 11 like 1)
- RNF146 (ring finger protein 146)
- PNPO (pyridoxamine 5'-phosphate oxidase)
- SNX10 (sorting nexin 10)
- ARSG (arylsulfatase G)
- ZNF274 (zinc finger protein 274)
- GEMIN8 (gem nuclear organelle associated protein 8)
- FAM53B (family with sequence similarity 53 member B)
- STMN1 (stathmin 1)
- FUBP1 (far upstream element binding protein 1)
- UNC119 (unc-119 lipid binding chaperone)
- B2M (beta-2-microglobulin)
- SETMAR (SET and mariner transposase domain methyltransferase)
- SLC16A6 (solute carrier family 16 member 6)
- MAN2C1 (mannosidase alpha class 2C member 1)
- TSTD1 (thiosulfate sulfurtransferase like domain containing 1)
- HMGB2 (high mobility group box 2)
- ZNF414 (zinc finger protein 414)
- TANK (TRAF family member associated NFKB activator)
- FZD1 (frizzled class receptor 1)
- GMCL2 (germ cell-less 2, spermatogenesis associated)
- ZNF91 (zinc finger protein 91)
- ST6GALNAC4 (ST6 N-acetylgalactosaminide alpha-2,6-sialyltransferase 4)
- STEAP2 (STEAP2 metalloreductase)
- CDK2AP1 (cyclin dependent kinase 2 associated protein 1)
- ZNF428 (zinc finger protein 428)
- INPP5J (inositol polyphosphate-5-phosphatase J)
- TSLIG1 (tRNA splicing ligase complex subunit 1)
- SEPTIN4 (septin 4)
- SLC19A2 (solute carrier family 19 member 2)
- MARCHF7 (membrane associated ring-CH-type finger 7)
- GKAP1 (G kinase anchoring protein 1)
- FHIT (fragile histidine triad diadenosine triphosphatase)
- ZNF160 (zinc finger protein 160)
- PREX1 (phosphatidylinositol-3,4,5-trisphosphate dependent Rac exchange factor 1)
- PEG10 (paternally expressed 10)
- ANP32A (acidic nuclear phosphoprotein 32 family member A)
- C18orf32 (chromosome 18 open reading frame 32)
